CPC007 HT29 6H-ncgc00188536-01-10.0
Homo sapiens, Enrichr library LINCS L1000 Chem Pert

Set type: genes differentially expressed after treatment with a drug or compound
Resource: https://clue.io/

Up-regulated or higher (65):
VIPAS39, MAP2K2, PRKCI, SYK, HLTF, CCL25, CEP104, CRBN, PATJ, BSPRY, DCTN5, DICER1, DDX31, PNLIPRP2, HDC, UTP25, FOXC2, HEBP1, CCND2, ZNF586, INHBE, CACNG5, MELK, NOX4, COCH,
CCDC59, PHGDH, NBR1, ITGA2B, NCR3, MEIS3P1, IFNA2, ADH5, NR2F6, KLHL21, ATP5MJ, SH3BP5, TAF1A, IGHM, P4HA2, HSP90B1, HSPH1, MT1G, ZC3H7B, ANK2, ODR4, ASIC2, HNF4G, HSPG2, GLP2R,
CCR9, C5, FAM149B1, PTK2B, ARHGAP19, CD44, HOMER2, ARHGAP33, RAD50, CEP85, APOE, CASP1, RARB, ITGB3, EI24

Down-regulated or lower (15):
COG7 EGFR EPAS1 MAPKBP1 CDKN1C BCKDHB RECK CDH2 CRYZ FARSA GOLPH3L CCT3 MYBL2 SATB1 GATA3
